Organism: Mus musculus
Source: Enrichr library RNAseq Automatic GEO Signatures Mouse
Set type: genes differentially expressed between conditions of a GEO RNA-seq study

Up-regulated or higher (250):
9130401M01Rik, A530016L24Rik, Aarsd1, Acaa1b, Acad11, Acadm, Acbd4, Adam15, Adcy5, Adig, Adrb3, Afg3l1, Amy1, Anapc15, Ankef1, Antkmt, Apmap, Arfgap2, Atp9a, Atpaf2, Azin2, Bag1, Bag4, Bcl2l2, Becn1,
Btg1, C1qtnf12, Cav2, Ccdc3, Cd59a, Cdadc1, Cdk5rap3, Cdkn2c, Cdo1, Cebpa, Cep104, Cfap36, Chchd6, Cib2, Clpx, Coq2, Coq5, Cox7c, Cox8a, Cped1, Csad, Scp2, Dars2, Ddx3y, Dgat1,
Dgcr6, Dhdh, Dhrs4, Dhx32, Dmpk, Dolk, Gpt, Dpyd, Dynll2, Edem1, Emc8, Emc9, Ephx2, Epm2a, Esrra, Etfa, Extl3, Fam120c, Fam204a, Fbxo45, Fbxw5, Fdft1, Ffar2, Ffar4, Fgf10,
Fggy, Fmr1, Fsd2, Ftsj3, G0s2, Gcsh, Ghr, Gjc1, Glrx5, Gm10171, Gm10359, Gm12671, Gm15519, GM20388, Gm6206, Gm9797, Gmcl1, Gnai1, Gnpat, Gpam, Gpat4, Gpc1, Gpr137, Gpx1, Gpx4,
Gys1, Hibch, Hint3, Hipk3, Hk2, Hmgn3, Hsd17b4, Hsd17b8, Iah1, Idi1, Ift172, Iftap, Insig2, Iscu, Isoc1, Itga7, Itgb1bp1, Itih5, Ivns1abp, Jtb, Kcns3, Kif1c, Larp1b, Ldaf1, Letm1,
Lias, Lipe, Lonp1, Lpgat1, Marchf8, Mcam, Mcat, Mccc1, Mcm8, Mettl16, Mfn2, Mgst3, Mief2, Miga2, Mmd, Mocs2, Mospd1, Mpc1, Mpnd, Mrps26, Mrs2, Mturn, Mvk, Ndufb11, Ndufb8,
Ndufb9, Nfs1, Nphp1, Npr3, Nudt18, Nxt2, Oaz1, Optn, Ormdl3, Pacsin3, Pcca, Pccb, Pcmtd1, Pde3b, Pdf, Pdzrn3, Pfkfb3, Pgk1-rs7, Phf8, Phpt1, Phyh, Pink1, Pithd1, Pkp2, Pmepa1,
Pmvk, Pnpla8, Podxl2, Pole4, Polr2a, Polr3gl, Pomgnt1, Ppip5k1, Ppm1a, Ppm1m, Prdx5, Prxl2a, Psat1, Ptp4a1, Tns1, Pygb, Rfesd, Rnf11, Rnf123, RP23-145I16.3, Rpl9-ps6, Rps6kb1, Rragc, Rsph3b, Samm50,
Sardh, Scp2-ps2, Sdhd, Sephs2, Setd3, Sfxn5, Sh3bgrl, Slc22a3, Slc25a16, Slc25a19, Slc25a26, Slc30a9, Slmap, Smim10l1, Smoc1, Snrpn, Snx25, Sorbs1, Spg7, Steep1, Stk11, Stub1, Surf1, Svip, Tceanc,
Tdrp, Tenm4, Thnsl2, Thoc3, Timm13, Tmeff1, Tmem120a, Tmem135, Tmem216, Tmem242, Top1mt, Traip, Trappc6b, Tspan12, Tspan17, Uimc1, Uqcr10, Uqcr11, Vps41, Wdr83, Wipi2, Zcchc17, Zfand6, Zfp931, Znrf2

Down-regulated or lower (249):
Abca9, Ace, Ackr3, Adam19, Add3, Adgra2, Adgrd1, Adgre1, Adgrf5, Adgrl4, Afap1l1, AI607873, Aldh1a3, Antxr1, Aqp1, Arhgap30, Arhgdib, Arhgef3, Arrdc4, Aspn, Axl, Bcam, Bgn, C1qa, C1qb,
C1qc, C1qtnf9, Cadm3, Calcrl, Camk1d, Cbr2, Ccdc107, Ccl11, Ccl6, Ccl9, Ccnd1, Cd163, Cd200, Cd248, Cd300lg, Cd34, Cd44, Cd74, Cd93, Cerk, Cfp, Chp2, Cldn15, Clec10a, Clec3b,
Clic1, Cnn3, Col14a1, Cotl1, Cpe, Crip1, Csf1r, Ctla2a, Ctsh, Ctss, Cxcl12, Cyba, Cybb, Cygb, Cyyr1, Dab2, Dact1, Dclk1, Dcn, Dock2, Dpep1, Dpp4, Dpysl2, Dusp6, Ecm1,
Ednrb, Emp3, Eng, Entpd1, Eps8, Esam, Ets1, F13a1, Fam111a, Fbln1, Fbln2, Fbln5, Fcgr2b, Fcna, Fcrl2, Fkbp10, Fli1, Folr2, Frmd4b, Frmd6, Fstl1, Fth1, Ftl1, Fyn, Galnt15,
Gas1, Gas7, Gdf10, Gja1, Gm28437, Gm28661, Gm29216, Gng11, Gpc3, Gpc6, Gpihbp1, Gpm6a, Gpm6b, Gucy1a1, H2-Aa, H2-Ab1, H2-Eb1, Hacd4, Hba-a2, Hbb-bs, Ifi205, Igfbp6, Il13ra1, Ildr2, Islr,
Itga9, Itgam, Itgb2, Jam2, Elk3, Kcnk6, Kctd12, Klf10, Klf2, Klf4, Laptm5, Lgmn, LHFP, Lmo2, Lpar1, Lrrn4cl, Lsp1, Lum, Ly6c1, Lyz2, Maf, Mafb, Marchf1, Mfap5, Mfsd6,
Mgl2, Mmp2, Mrc1, Ms4a6c, mt-Atp8, mt-Co1, mt-Co3, mt-Cytb, mt-Nd1, mt-Nd2, mt-Nd4, mt-Nd6, Mtrnr2l7, Muc16, Myl9, Myof, Ncf1, Nherf2, Nhsl2, Niban1, Nrp2, Ntn1, Ntn4, Pcolce2, Pde2a,
Pdgfra, Pdgfrb, Pdpn, Pecam1, Penk, Pf4, Pi16, Pla1a, Plac9, Plau, Pld4, Pltp, Ccn3, Plxnb2, Podxl, Postn, Prcp, Prex1, Prss23, Prune2, Ptafr, Ptgs1, Ptprb, Ptprc, Ptprj,
Rab11fip5, Rab7b, Rassf2, Rcn3, Rcsd1, Reps2, Retnla, Rgs5, Rassf4, Rnase4, S100a4, S1pr1, Scara3, Scrn1, Sdc3, Sema4a, Septin11, Septin8, Sh3bp5, Slpi, Smoc2, Sparcl1, Srgn, St8sia4, Stard8,
Sult1e1, Syk, Tagln2, Tek, Tgfbi, Tgfbr2, Timp2, Timp3, Tm4sf1, Tmem47, Tmsb10, Tmsb4x, Lcp1, Tppp3, Tpst1, Tril, Trim2, Tspan13, Tubb6, Upk3b, Vcan, Wdfy4, Wipf1, Ybx1

Gene set: Simultaneous Epigenomic Types Heterogeneous GSE92590 1
Study: GSE92590
